Organism: Homo sapiens
Source: Harmonizome dataset CMAP Signatures of Differentially Expressed Genes for Small Molecules
Set type: small molecule perturbation
Association: gene-small molecule associations by differential expression of gene following small molecule perturbation
Measurement: gene expression by microarray

Increased expression (100):
CADM1, FAXDC2, KCNK15, ZNF395, GOSR2, CNKSR1, CDC42EP1, KDM5C, MIA2, KIF3C, GADD45A, CNPPD1, GUCY1B2, ZNF609, CAMTA2, GLYR1, ZNF253, GPR107, SLC33A1, CD24, IFIT1, SETD1B, TNFAIP3, FKBP1A, FAM53B,
MT1H, ERC1, NTM, AEN, ALPK1, GADD45B, SYNGR1, PTPRA, LRRC40, SNAPC3, CLN6, EIF1, PLAGL2, TNK1, SORBS3, SOD2, DSPP, IRF9, CSGALNACT2, EP300, SNORA21, CTBS, ABHD3, SOAT1, OASL,
GSTM1, EFNB3, STAG3, SURF1, APH1B, ARL2BP, ERO1A, EEIG1, ZNF571, TRIB2, MTCL1, KCNF1, EEF1AKMT3, PIP5K1A, ATF3, ARG2, MET, NEDD9, NES, ENTPD5, WIPI1, TSPAN5, ECHDC2, BBC3, ANXA11,
ZCCHC4, DDIT4, TRAF6, HPSE, PDLIM5, GSTM2, ZFP30, KHSRP, AAGAB, ZHX3, CUEDC1, ARHGAP44, TMEM80, DDR1-DT, SPG21, TMCO6, MAP4K5, RASSF1, STEEP1, AMBRA1, ELF4, MARK4, PPP1R13L, RANGRF, TPP1

Decreased expression (98):
AARSD1 ACP2 AGO1 AKIP1 ANXA3 ARMC7 ATG9A BDH2 BMS1 BSG C14orf132 CDK5RAP3 CENPB CENPE CEP70 CHCHD7 CLDND1 COBL COG4 CUL1 CWF19L1 DIP2A DMXL1 DNAJC3 EBNA1BP2
ERCC3 EVL FAM50B FASTKD1 FBP1 FBXL4 FDXR FERRY3 FXN GBF1 GDPD3 GMPPA GNL2 GOLM1 HDHD3 HEATR3 HP1BP3 INSIG2 ISYNA1 KIAA0232 KLHL27 LIN37 LOC642236 LRIG2 MAFG
MAP3K2 MAP9 MCRS1 MMD MOCS3 MPC1 MRPL2 MTERF1 NAA40 NABP2 NAGPA NAPG NCSTN NDUFA7 NPM3 NR1H3 PCSK7 POGLUT2 POLI PPP2R1A PRPF38B QTRT2 RBM42 RIC8B RINT1
RNF25 RPS6KA1 RSBN1 SLC25A40 SLC27A6 SMU1 SPAG1 TAF15 TARBP1 TBP TEX30 TGDS TGIF1 THAP11 TIMM17B TWSG1 WDCP ZBED8 ZMYM1 ZMYM3 ZNF160 ZNF721 ZNF83

Gene list: haloperidol-1041
